Organism: Homo sapiens
Source: Enrichr library HDSigDB Human 2021
Set type: gene signatures collected for Huntington's disease research
Resource: https://www.hdinhd.org/

Genes (10):
- FANCE (FA complementation group E)
- FANCC (FA complementation group C)
- FAAP100 (FA core complex associated protein 100)
- FANCG (FA complementation group G)
- FANCA (FA complementation group A)
- FAAP20 (FA core complex associated protein 20)
- FANCB (FA complementation group B)
- ZBTB32 (zinc finger and BTB domain containing 32)
- FANCL (FA complementation group L)
- FANCF (FA complementation group F)

Gene list: Interstrand Crosslinking Step 2: FA Core Complex CHDI110
